Organism: Homo sapiens
Source: Harmonizome dataset LINCS L1000 CMAP Signatures of Differentially Expressed Genes for Small Molecules
Set type: small molecule perturbation
Association: gene-small molecule associations by differential expression of gene following small molecule perturbation
Measurement: gene expression by L1000 assay

Increased expression (81):
TM4SF1, CHIC2, CXCL9, TXNDC9, TXNL4B, HOPX, IGHM, DUSP6, PTPRN2, NIBAN1, DPYSL3, AZGP1, DHRS7, CST1, CD27, DENND1B, PEG3, CRABP1, TXNIP, NFIL3, XPO7, LITAF, SFRP1, HERPUD1, F11R,
RNF167, TFPI, DIO1, CCNG2, 1060P11.3, KLHL24, TRIM29, USP10, KRT8, IGKV4-1, HMOX1, DNAJB9, TMEM176B, CADM1, TSC22D3, INHBE, ETV1, KRT23, CREB3L2, MMP7, IGL, GABRP, PTN, SOX9, RTN2,
SIK1, AQP1, PROM1, GRB7, TRD, RIOK3, STX1A, NEAT1, NAV2, AIM2, HSPA6, EGFR, CLEC2B, TM4SF4, BEX4, GPATCH8, TRDV3, HLA-DOB, KRT15, SAT1, CX3CL1, FRY, TRPS1, AKR1B10, DDIT4,
ADGRG6, INSM1, KRT7, MBNL2, POU2AF1, DDIT3

Decreased expression (68):
ECI2, WASHC4, TTC3, ATP1B3, CALM1, NR2F6, RPL39L, NDUFA3, PPP3CA, ARPP19, LAMC1, TPSAB1, CD320, LUC7L3, SLC26A2, FCGBP, EPHB2, CKB, GAS2L1, CYTL1, AKAP12, POLE2, NQO1, FABP5, POLR2I,
RFC2, SCAF11, YWHAB, NPTX2, PON2, PI3, SORBS1, GPI, NME4, ATP2B1, WFDC2, APOLD1, FUCA1, CCNE2, MSLN, TPSB2, CYCS, RAB11A, CYBRD1, CDC25A, QDPR, CA12, UGCG, NETO2, SCAND1,
SLC39A8, TPD52L1, LYSET, CHPT1, IL7R, IPO13, PSENEN, TCN1, TIPARP, HNRNPA0, FPGS, HOXB7, GLIPR1, ACAT1, CHMP4A, IQGAP2, CLU, COG2

Gene set: BRD-K28296557_Akt inhibitor IV_SKLU1_6.0_h_10.0_um
